CRCGN015_MCF10A.WT.HP_24H:H16
Homo sapiens, Harmonizome dataset Carcinogenome Chemical Perturbation Carcinogenicity Signatures

2-(chloromethyl)pyridine.hcl 99.45 um perturbation at 24 h in MCF10A.WT.HP (Carcinogenome)

Set type: small molecule perturbation
Association: gene-small molecule perturbation associations by differential expression of gene following small molecule perturbation
Measurement: gene expression by L1000 assay

Increased expression (17):
- VGLL4 (vestigial like family member 4)
- HBA1 (hemoglobin subunit alpha 1)
- EAPP (E2F associated phosphoprotein)
- SSBP2 (single stranded DNA binding protein 2)
- SYNE2 (spectrin repeat containing nuclear envelope protein 2)
- TGFB3 (transforming growth factor beta 3)
- KDM5D (lysine demethylase 5D)
- SATB1 (SATB homeobox 1)
- ABHD6 (abhydrolase domain containing 6, acylglycerol lipase)
- AGR2 (anterior gradient 2, protein disulphide isomerase family member)
- ACLY (ATP citrate lyase)
- EIF1AY (eukaryotic translation initiation factor 1A Y-linked)
- DDX3Y (DEAD-box helicase 3 Y-linked)
- RPL39L (ribosomal protein L39 like)
- BLMH (bleomycin hydrolase)
- FAN1 (FANCD2 and FANCI associated nuclease 1)
- TBPL1 (TATA-box binding protein like 1)

Decreased expression (13):
SCYL3, ANXA2, BID, ENOPH1, COG7, RNF167, GDF15, CANT1, TEX10, CREG1, G3BP1, FBXO21, FNDC11
